Organism: Rattus norvegicus
Source: Enrichr library DrugMatrix
Set type: genes differentially expressed in rat or human cells and tissues after a compound
Resource: https://ntp.niehs.nih.gov/drugmatrix/

Up-regulated or higher (262):
A2m, Abhd2, Acad8, Acox1, Adh1c, Auh, Agt, Ak2, Akr1c14, Ap2m1, Apoa5, Apoe, Arf4, Arf5, Arhgap8, Arl2bp, Asgr1, Aspg, Atp5mf, Atp6ap2, Bsg, Btf3, C13h1orf115, C17h6orf62-ps1, C1qa,
C1qb, C1qc, C1s, C2, C3, C4bpa, C4bpb, C5l1, C9, Canx, Cavin3, Ccdc47, Ccl6, Cd302, Cd63, Cdc50a, Cfi, Cfl1, Chpt1, Clec4f, Clic2, Clu, Comt, Copa, Copb2,
Cope, Cp, Creld2, Csrp1, Ctsc, Cxcl1, Cycs, Cyp1a2, Cyp2c6, Cyp7a1, Derl1, Dnajc3, Dpagt1, Dstn, Dusp11, Dusp3, Ebpl, Ece1, Eci3, Eef1b2, Lbp, Ei24, Eif2s2, Eif5, Emc3,
F10, Fasn, Fgb, Fgf9, Fkbp11, Fmo5, Fndc3b, Fth1, G0s2, G3bp2, Gadd45a, Galnt2, Gc, Gcgr, Gdf15, Gdi2, Glod5, Guk1, Havcr1, Hmgn1, Hmox1, Hnrnpm, Hp, Hsd17b6, Hspa5,
Il1rap, Il6r, Irak1, Isyna1, Itih3, Itih4, Jak3, Jtb, Kdelr2, Krcc1, Lamtor2, Lcat, Lcn2, Ldhal1, Lrp1, Ltap1, Lurap1l, Mal2, Manf, Marchf6, Mbl1, Mgat4b, Mpnd, Mrps5, Mrps7,
Mst1, Mtarc2, Mtss1, Mvk, Mxd4, Myh9, Nek6, Nherf1, Ninj1, Nipsnap3a, Nme2, Nomo1, Nqo1, Nrbp2, Nsdhl, Nubp1, Nudt4, Nupr1, Oaf, Orm1, Os9, P4hb, Pcbp1, Pcolce, Pdia3,
Pdia4, Pdia5, Pfdn5, Pgk1, Pgrmc2, Phb2, Pitpnb, Plpp2, Plpp5, Plrg1, Pnpla2, Polg2, Popdc2, Ppcs, Prkar2a, Prxl2b, Psat1, Psma2, Psma6, Psme1, Ptpn11, Rab5if, Raly, Rbis, Rbm8a,
Rcl1, Retreg1, RGD1565157, RGD1565889, Rida, Rnasek, Rpl23, Rps11, Rps17, Rps20, Rps5, Rps8, Rpsa, S100a16, S100a9, Sar1b, Sc5d, Sdf2l1, Sec11a, Sec11c, Sec22b, Sec23b, Sec63, Selenof, Selenoh,
Selenop, Serp1, Serpina10, Serpina11, Serpina3n, Serping1, Shfl, Slc22a7, Slc25a10, Smim14, Sod2, Spcs3, Srd5a1, Srm, Srsf11, Srsf5, Ssr2, Ssr3, Stap2, Stard10, Stat3, Sult1a1, SULT1C1, Sult1e1, Sult2a1,
Syvn1, Tacr1, Tars1, Thada, Timm10, Tm4sf4, Tmed2, Tmed7, Tmed9, Tmem150a, Tmem176a, Tmem183a, Tmem248, Tmem254, Tmem50a, Tmem97, Tmem9b, Tp53i13, Tprg1l, Tram1, Trir, Tsc22d1, Tspan12, Uba2, Ube2b,
Ube2g2, Ube2v2, Ung, Upb1, Uso1, Vegfa, Vmp1, Vtn, Yars1, Zc3h15-ps3, Zeb1, Zfp598

Down-regulated or lower (338):
Slc10a1, Mrpl15, Sds, Dhtkd1, Cmtr1, Mrps24, Usp3, Ugp2, Tat, Nme3, Map2k5, Ubl4a, Clpx, Ran, Pbld1, Mif, Fmo1, Wdr83os, Haao, Spp2, Gstm1, Gsta3, Mpc1, Esd, Fn3k, Rpl6,
Psma4, LOC100125365, Csde1, Acy1, Pabir1, Decr1, Mcee, Acaa2, Apoo, Depp1, Ppp1r3c, Nit2, Gbe1, Rpl32, Cyp3a18, Baat, Slc22a1, Alb, Nr1h4, Gsta2, Nptxr, Rps3a, Asic3, Txn1, Anpep,
Retsat, Abat, Shmt2, Rpl35a, Kank1, HSD3B, Atp5f1c, Fabp1, Slco2b1, Dusp2, Ahcy, Lhpp, RGD1309362, Fbxo9, Cela1, Mapk6, Zfp36l1, Acsl4, Echs1, Glul, Ethe1, LOC679725, Hao2, Zfp330, Cdh1,
Rarres2, Nfe2l2, Cd14, Isca2, Cd74, Nudt16l1, Slc25a30, Akt1, Ces1c, Nlgn2, Bkgd, Tmem134, Gusb, Vdac2, Pgrmc1, Stradb, Ca5a, Pccb, Akr1a1, Ftcd, Slpi, Use1, Abhd14b, Rpl29, Uox,
Sparc, Ugdh, Gnmt, Pon1, Rnaset2, Smpd1, Dnase1l3, Scp2, Pnp, Ivd, Abcc2, Pnrc1, Enpp3, Hrg, Ilk, Hspa8, Khk, Serpina3m, Atp1b1, Cisd1, Pgam1, H1f0, Pkdcc, Atp5mc3, Asgr2,
Kcna2, Gucy1b2, Cnppd1, Npm1, Ces1e, Dio1, Pgap6, Gpha2, Psmb3, Gjb1, Slco1a1, Amfr, Dhrs1, Rab29, Pebp1, Mgmt, Mgst1, Clcn1, Tmem256, Eif2s1, Aox1, Mrpl27, Bckdhb, Psmb7, Htra1,
Papss2, Acat1, Apcs, Dpp4, Msmo1, Nit1, Prdx1, Cyb5a, Atp5mc1, Rpl10, Apoc1, Stac3, Ppa1, Hmga2, Gstt3, Clk4, Bzw1, Furin, Dcxr, Npc2, Rps15, Cyp2e1, Hmgcs1, RGD1564906, Mrpl16,
LOC120101643, RT1-Da, Tst, Eif3h, Rnf128, Acox2, Nme1, Fetub, Naxe, Cmbl, Ypel3, Atp5po, Abtb2, Tsku, Pck1, Grhpr, Arhgef19, Pfdn1, Col18a1, Gls2, G6pc1, Fahd1, Id3, Mgat3, Ctsh,
Ugt2b15, Slc37a4, Ddc, Plpp3, Cxcl12, Kynu, Rbp1, Bola1, Tent2, Tmem126a, Prph, Dpys, Vps51, Insyn1, Tmem14c, Hspb3, Ctdsp1, Bri3, Pklr, Lage3, Stmp1, Macrod1, Hsd17b2, Cul3, Slc39a4,
Hibadh, Slc7a9, Fahd2a, Samm50, Creg1, Cdc42, Akr7a3, Psma5, Enpp2, Ptgr1, Ldha, Aadac, Gldc, Hprt1, Rrp7a, Cyp2c11, Akr1d1, Urah, Ndufb5, Cmc1, Mvd, Cib2, Tpt1, Mrps25, Acly,
Abcb6, Hacl1, Otc, Ndufb11, Ang, Serpina3c, Aifm1, Hsd17b10, Rpl39, Ephx2, Perp, Rpl12, Stau1, Hal, Psmg1, Hsd3b7, Psme4, Slc2a2, Insig2, Ibsp, Cyp4f6, Ephx1, St3gal6, Ppp4r3a, Ube2f,
Crym, Rmnd5a, Tln2, Cth, Gclc, Acadl, Fcna, Prodh2, Crem, Uqcrh, Anapc11, Cyp2c22, LOC302085, Ca3, Osgin1, Napa, Sdhb, S100b, Cyp51, Azgp1, Acadm, Sephs2, Cstb, Rpl10a, Oas1k,
Fbxo7, Pxmp2, Cyp2a2, Glyatl2, Tcp1, Psmd13, Serpind1, Rnase4, UGT1A6, Hspe1, Apoa2, Mrfap1, Ndufb10, Gamt, Wdr11, Lamp1, Cyp2f4, Cox7b, Gjd2, Sod1, Rcbtb2, Serf2, Cyp3a23-3a1, Abi1, Apoa1,
Gch1, Rps6, Adhfe1, Gckr, Nrep, Lyplal1, Pold4, Gspt1, Alad, Pah, Selenbp1, Cbs

Gene set: Chloroxylenol-1915 mg/kg in Corn Oil-Rat-Liver-1d
